# Increased/decreased drug resistance in BY4741, ferulic acid 2.5 mM

Organism: Saccharomyces cerevisiae
Source: BioGRID ORCS
Library: Yeast Inducible CRISPRi Library (CRISPRi, inhibition, dCas9-Mxi repressor domain)
Format: Pool, positive and negative selection
Genes scored: 4501
Analysis: MaGeCK
Hit criterion: Score.2 (p-Value) < 0.05 AND Score.5 (Log2FC) < -1.0 OR Score.4 (p-Value) < 0.05 AND Score.5 (Log2FC) > 1.0
Study: Levi O (2025), PMID 40852982

Genes with a significant negative log2fc show increased sensitivity to ferulic acid upon KO|Genes with a significant positive log2fc show increased resistance to ferulic acid upon KO

Hits (206):
RFX1, FUN26, YHI9, CCR4, MPD2, YNR042W, BNR1, SNU56, TMA17, MOT1, ERG25, PUF3, CDC36, MOR1, GLO1, SGD1, DOT5, RAT1, IRC6, SPL2, ARP8, CYR1, YKL169C, RPS14A, ARB1,
SHC1, PUP2, AIT1, REG1, MFG1, PRP43, USV1, FMP42, EKI1, RHO5, HIS7, UIP4, SMB1, SIT4, MIN4, MRP13, KXD1, NOP12, YPK3, EIS1, YCR064C, ULS1, YDR102C, YPR096C, YLL065W,
AIR1, YPL162C, YNL043C, ECM4, STS1, DCK1, IGD1, GIP3, NAR1, AQY3, SNT2, AIM29, YAK1, YCL012C, MZM1, PLS1, DBP10, YIL108W, MBF1, ATG17, PGS1, MNN14, TMA10, DCP2, AIP1,
SIN4, FAB1, LEM3, PUS9, SIR4, SEF1, YLL056C, YKL096C-B, YPL102C, UBC1, COX14, RPS25B, HST1, POP2, ROK1, UPA1, BIT61, KCS1, RPL7B, VID30, RPN4, SHE1, CYC8, TOM7, NUP84,
YKL153W, SCH9, CUS1, BDP1, ARO5, RAD61, ATG44, RRN3, NPR3, ALG11, NFT1, COQ3, TRP3, PDX1, YTA7, SGF73, JJJ3, YGR130C, YLR217W, YEL025C, ICT1, YLL006W-A, DMO1, FUN14, RAS2,
PUF4, ARG4, TPO4, YEL075W-A, CYT2, TUP1, YAL004W, PGD1, YIR042C, KTR2, GAB1, TDH2, EMC1, WWM1, YKR033C, TAX4, YJL150W, NRG2, BCK1, MFT1, RPP1A, MRF1, YJL135W, UGA3, PCS60,
SEC26, NTR2, YLR364C-A, BET4, PPR1, YOL038C-A, YJL193W, DNL4, RUD3, DOM34, LSB1, YEF3, DRE2, RCL1, YOR318C, ATG22, YGR079W, CCC2, YMR175W-A, DFM1, ERV41, RSE1, SNL1, PRE8, RPN3,
YDR455C, YGL188C-A, SAE3, MRP1, GDB1, ARP1, SAL1, COS7, RPI1, CDC16, FMP45, CDC45, YKL177W, SNC2, ENT3, YOL036W, SDH2, VLD1, MAK21, COQ10, CHS5, RPT6, BTS1, GCD1, YNL165W,
YAT2, TDA10, PLP2, AAD14, VMA1, ERG9

Cells: BY4741 (Saccharomyces cerevisiae)
Setup: Drug Exposure, 48 Hours, ferulic acid 2.5 mM
Phenotype: response to chemicals
